# NOX1 knockdown 96h PC3

Organism: Homo sapiens
Source: Enrichr library L1000 Kinase and GPCR Perturbations
Set type: genes differentially expressed after knockdown, knockout, mutation or overexpression of the named gene
Resource: https://clue.io/

Up-regulated or higher (300):
AAK1, ABCC1, ABCC10, ABCD3, ABHD18, ACAP2, ACVR1, ADGRL1, ADRA2C, AFG2B, AGRN, ALG13, ANKRD28, ANXA2P3, AP5Z1, APOA1, ARL14, ASB7, B3GALT4, BCL10, BLZF1, BNIP2, BSDC1, C1orf116, C3orf36,
C5, CA11, CACNB2, CAPZB, CARF, CCDC181, CCDC25, CCDC57, CCDC71, CD52, CDO1, CDY1, CEP162, CEP290, CEP350, CERNA1, CES1, CHD3, CHD8, CHRNB4, CLDN1, CNOT8, COL4A4, CORT, CRYBB2P1,
CRYGB, CSDE1, CSNK1D, CSNK1G1, CTAGE9, CTSH, CYB5R4, DHRS12, DHRS2, DKK2, DMBT1, DMTF1, DNAH17, DNASE1L2, DOC2A, DPM1, E2F3, EFEMP2, EFNB1, ENTPD3, EPB41, EPS15L1, EXOC7, FABP2, FAM114A2,
FAM193A, FBLN2, FBXL18, FBXO4, FCGR1BP, FCGR2A, FDXR, FGF12, FLJ20712, FMO6P, FOXI1, FSCN2, FYN, FZD3, GBA1LP, GFPT2, GGA3, GPM6B, GPR132, GPR68, GRIK2, GRM5, GSC2, GYPE, H2AC14,
H2AC6, H2BC3, HAO1, HAT1, HBP1, HEXA, HHLA2, HIVEP1, HP, HPCAL4, HPR, HRH2, HSD17B14, HSD17B6, HSPH1, ICAM4, ICE2, ID1, IFT88, IGKV1-5, IGKV1D-8, IL21, IL23A, INPPL1, INTS8,
IQCK, IQSEC3, IRF3, JRK, KCNG1, KCTD17, KDM4A, KDM5B, KIF25, KIF25-AS1, KIF5A, KLF17P1, KLHL28, KLHL36, KLRC3, KRT8, LAMB3, LAMC2, LARS1, LDB2, LGI1, LINC00597, LINC03124, LOC220077, LRP3,
LRRC37A3, LRRTM4, MAK, MCPH1, MDK, ME2, MED15, MED17, MEGF9, MEP1B, MFSD11, MICALL2, MORC1, MOS, MPZ, MUC1, MUC6, MUC7, MYL10, MYOG, MZF1, NAIP, NAP1L2, NBR2, NDFIP1,
NDRG1, NDUFAF7, NEK1, NEUROG1, NIPBL, NOS2, NPHS1, NPY4R, NR2C2, NRBP1, NRXN1, NTRK3, NUP214, NUP88, OAZ2, ODR4, OR7C1, OTUB1, PANX1, PCDHA2, PCDHGA8, PHF1, PHF20L1, PHF3, PHLDA3,
PHLPP1, PIAS1, PIERCE1, PIP5K1C, PIPOX, PITPNM1, PKDREJ, PKP4, PLA2G12A, PNRC1, POLH, PPP1R2, PPP4R2, PRKDC, PROC, PRR5, PTGS2, RABGAP1L, RABGGTA, RALGPS2, RB1CC1, RBBP6, REL, RGS12, RIMS2,
RNF185, RNF19B, RNF2, RORB, RPA4, RPH3A, RPL35A, RPL7, RPRD1A, RPS6KA2, RUNX1, RXFP3, SAFB2, SCAI, SCAPER, SCN7A, SELENOW, SIRT5, SLC12A6, SLC4A5, SLC6A16, SMIM14, SMIM2, SND1-IT1, SNPH,
SOD2, SOHLH2, SOX30, SPATA1, SPIDR, SREBF2, SSH3, ST6GALNAC5, STEEP1, SUPT7L, SUZ12, SYNGR4, SYT12, TAAR2, TAF7, TAOK2, TCF25, TCTN1, THTPA, TIA1, TKFC, TNFRSF21, TRPV5, TTBK2, UBR5,
UBXN2B, UNC93A, UQCRC2, VPS13A, VPS13C, VRTN, XPNPEP3, YIPF3, ZBTB22, ZCWPW1, ZFAND6, ZFHX2, ZFTRAF1, ZKSCAN7, ZNF157, ZNF189, ZNF207, ZNF271P, ZNF292, ZNF358, ZNF493, ZNF675, ZNF771, ZNF839, ZP2

Down-regulated or lower (300):
ANKS1B, MACROH2A1, TRAIP, ITGAE, MMP26, RPL37A, HLCS, BHMT2, OPRD1, SLC4A2, ARFGAP1, ZSCAN31, SLC1A2, TFDP1, WWC3, PLAGL2, ZMYND10, COA1, TUBGCP5, SSTR5, PLA2G7, RFC3, LRRC31, MXD1, PTGER1,
PYHIN1, GSTT4, HLA-DMB, CLCN1, CENPT, MPP3, NUP188, ECHDC3, GABRG3, C22orf31, SRRM1, ZNF696, YY1AP1, SGK2, TRMT61A, ENDOU, ZWINT, INTS11, MSH6, LOC283683, NPC1L1, SLC7A5, HBZ, DERA, KAT8,
TRIM3, MYO19, MAFK, KLHL29, HOXB9, KPNA3, IFNA6, MTHFR, PACRG, METTL13, LOC100294145, DHX15, MUS81, SNCA, MAP2K6, GLI1, GOLGA2P5, HTR1F, KIF15, TNIP3, RHOC, GID8, NPAS1, RFWD3, TYRO3,
ZNF174, NME1, PADI1, CAMK4, MAP3K14, CNGB3, BBS4, AKIRIN2-AS1, MRPL46, OSM, CDCA3, LFNG, SUN1, GREM2, EXOSC2, PROSER1, RFXAP, LRPPRC, CCNB1, NDRG2, PGP, SELE, LRRC23, SRP9, CHAF1B,
NKAIN1, SPATA31C2, SLC9A7, ZCCHC8, SHMT1, BAP1, DMAC2, HAVCR1, GTF2F2, LOXL2, KSR1, CCDC70, ZNRF4, EXPH5, LONP1, SMPDL3B, TSPOAP1, LIPC, IKBKB, RAN, WDR4, PLK4, PTPA, MAGEA11, ADH6,
LYZL6, ARHGEF17, DHX58, PAQR5, MCM10, NBPF10, CDC6, EP400, RPS15, OTUD7B, GPR135, KRT84, SERPINA10, ZNF324B, TCF12, HS3ST3B1, MICU1, SPC25, SUMO1, ZBTB5, RWDD1, PHF2, BIN1, GTF3C2, KDM4D,
DNM1L, ZNF747, RPL10L, RABL6, XRCC4, FEN1, MAGEC2, PF4, ADAMTSL2, CSNK1G2, YARS2, HYDIN, NELL1, POLR2C, EREG, PIK3C3, GDNF, MED31, DDX19A, TNFRSF25, KL, SUOX, FUT6, MAPKAPK2, MRPS28,
DEPDC5, CLEC4A, PRKN, TIMM17A, IFT56, GSTM2, CEP72, ENTPD5, TXLNG, ASIC4, TTK, EPHX3, STAT3, SYT5, CHST3, MLYCD, UBXN6, SAE1, TRIM36, CLCNKB, APIP, ZNF613, E2F1, SLAMF7, SYNPO2L,
PKMYT1, CHEK1, PDX1, TRAF2, KIR3DX1, NSG2, ZDHHC13, MRPL4, CLCN7, IL6ST, ACSL6, RRM2, PDE4D, RAB1A, ARHGEF11, RPUSD2, PNPLA2, AGK, GGA1, SCRN3, JPT2, RNF8, CXCR3, ZNF484, CLDN9,
MIS18A, PITX2, FIRRM, PCMT1, THUMPD2, SIRPG, PIGR, TOX3, ARAF, SLC35C1, CSTF2, TIMP1, PLGRKT, ERG, NDUFA9, NDUFAF5, RPS9, ICAM1, TBXT, TRAF1, CEP97, KCNC3, ARHGAP11A, ALDH1L1, NME7,
CAPN11, GBX1, POLR3K, BARX2, AQP6, ZNF263, TUBA3C, PRDM13, POLR1E, DCAF15, SYDE1, PYGO1, PRKRIP1, KAT2B, DDX47, DDX25, APEX2, MYH6, GLS2, GTF2I, KIF4A, HEMK1, RAD54L2, USP9Y, MEAF6,
CYP20A1, BCORL1, SYT2, RABEPK, VCL, EEF1AKMT3, NACA2, TM9SF3, ASCL2, ADAM20, CCDC15, NPR1, RECQL5, FANCA, NCOR1, NIF3L1, TUBA4A, EEF1A2, CSTPP1, NCOA2, FYCO1, BUB3, SENP6, GABARAPL3, ATF7
